Organism: Homo sapiens
Source: Enrichr library Proteomics Drug Atlas 2023
Set type: proteins whose abundance changes after treatment with a compound
Resource: https://www.nature.com/articles/s41587-022-01539-0

Up-regulated or higher (146):
- POLR2L (RNA polymerase II, I and III subunit L)
- USP22 (ubiquitin specific peptidase 22)
- RPL34 (ribosomal protein L34)
- BRD7 (bromodomain containing 7)
- PGRMC1 (progesterone receptor membrane component 1)
- BRSK1 (BR serine/threonine kinase 1)
- MAPK1 (mitogen-activated protein kinase 1)
- ZC3H14 (zinc finger CCCH-type containing 14)
- RNF135 (ring finger protein 135)
- EIF4G2 (eukaryotic translation initiation factor 4 gamma 2)
- TXNDC12 (thioredoxin domain containing 12)
- BLOC1S4 (biogenesis of lysosomal organelles complex 1 subunit 4)
- PVR (PVR cell adhesion molecule)
- TMEM175 (transmembrane protein 175)
- LGALSL (galectin like)
- F2 (coagulation factor II, thrombin)
- INO80B (INO80 complex subunit B)
- TOMM5 (translocase of outer mitochondrial membrane 5)
- HPRT1 (hypoxanthine phosphoribosyltransferase 1)
- AP5Z1 (adaptor related protein complex 5 subunit zeta 1)
- CLGN (calmegin)
- SLC25A52 (solute carrier family 25 member 52)
- TTLL5 (tubulin tyrosine ligase like 5)
- PXN (paxillin)
- CLPP (caseinolytic mitochondrial matrix peptidase proteolytic subunit)
- PAICS (phosphoribosylaminoimidazole carboxylase and phosphoribosylaminoimidazolesuccinocarboxamide synthase)
- TSC22D1 (TSC22 domain family member 1)
- LAMTOR1 (late endosomal/lysosomal adaptor, MAPK and MTOR activator 1)
- MAML1 (mastermind like transcriptional coactivator 1)
- RAD23B (RAD23 nucleotide excision repair protein B)
- GINS3 (GINS complex subunit 3)
- XRCC3 (X-ray repair cross complementing 3)
- BANF1 (barrier to autointegration nuclear assembly factor 1)
- MAOB (monoamine oxidase B)
- PPP3R1 (protein phosphatase 3 regulatory subunit B, alpha)
- SELENON (selenoprotein N)
- TCF7 (transcription factor 7)
- BTG3 (BTG anti-proliferation factor 3)
- NUCB1 (nucleobindin 1)
- CALHM2 (calcium homeostasis modulator family member 2)
- CD59 (CD59 molecule (CD59 blood group))
- BET1 (Bet1 golgi vesicular membrane trafficking protein)
- HM13 (histocompatibility minor 13)
- CSTF2 (cleavage stimulation factor subunit 2)
- ARID3A (AT-rich interaction domain 3A)
- TMSB10 (thymosin beta 10)
- SFN (stratifin)
- PGLS (6-phosphogluconolactonase)
- MSH6 (mutS homolog 6)
- BCAS2 (BCAS2 pre-mRNA processing factor)
- TMEM179B (transmembrane protein 179B)
- COQ9 (coenzyme Q9)
- ITGB1BP1 (integrin subunit beta 1 binding protein 1)
- ELOB (elongin B)
- NDUFAB1 (NADH:ubiquinone oxidoreductase subunit AB1)
- ASXL2 (ASXL transcriptional regulator 2)
- MYL6 (myosin light chain 6)
- CYBA (cytochrome b-245 alpha chain)
- ALG3 (ALG3 alpha-1,3- mannosyltransferase)
- COPE (coat protein complex I subunit epsilon)
- H1-2 (H1.2 linker histone, cluster member)
- NAXE (NAD(P)HX epimerase)
- SELENBP1 (selenium binding protein 1)
- CYB5A (cytochrome b5 type A)
- GRTP1 (growth hormone regulated TBC protein 1)
- HGH1 (HGH1 cochaperone)
- ZKSCAN3 (zinc finger with KRAB and SCAN domains 3)
- UBL7 (ubiquitin like 7)
- PRKD2 (protein kinase D2)
- UCHL3 (ubiquitin C-terminal hydrolase L3)
- S100A6 (S100 calcium binding protein A6)
- TAF1D (TATA-box binding protein associated factor, RNA polymerase I subunit D)
- CAPNS1 (calpain small subunit 1)
- LYST (lysosomal trafficking regulator)
- ABCC9 (ATP binding cassette subfamily C member 9)
- GINS2 (GINS complex subunit 2)
- DPY19L2 (dpy-19 like 2)
- NOP58 (NOP58 ribonucleoprotein)
- CIAO2B (cytosolic iron-sulfur assembly component 2B)
- GSKIP (GSK3B interacting protein)
- GTF2I (general transcription factor IIi)
- TMEM248 (transmembrane protein 248)
- ABHD15 (abhydrolase domain containing 15)
- SNTA1 (syntrophin alpha 1)
- DOHH (deoxyhypusine hydroxylase)
- RGN (regucalcin)
- RARA (retinoic acid receptor alpha)
- ABCB1 (ATP binding cassette subfamily B member 1)
- LTBP3 (latent transforming growth factor beta binding protein 3)
- FAM171A1 (family with sequence similarity 171 member A1)
- LYPLA2 (lysophospholipase 2)
- NOTCH2 (notch receptor 2)
- NFE2L1 (NFE2 like bZIP transcription factor 1)
- SDHA (succinate dehydrogenase complex flavoprotein subunit A)
- RPLP1 (ribosomal protein lateral stalk subunit P1)
- DAD1 (defender against cell death 1)
- SF3B5 (splicing factor 3b subunit 5)
- PPHLN1 (periphilin 1)
- SPPL3 (signal peptide peptidase like 3)
- RPLP2 (ribosomal protein lateral stalk subunit P2)
- FAM86B2 (family with sequence similarity 86 member B2)
- CDC37L1 (cell division cycle 37 like 1, HSP90 cochaperone)
- HEMK2 (HemK methyltransferase 2, ETF1 glutamine and histone H4 lysine)
- ECI1 (enoyl-CoA delta isomerase 1)
- TRA2B (transformer 2 beta homolog)
- TIMCC (TIM double twin CX3C motif chaperone)
- RABEP2 (rabaptin, RAB GTPase binding effector protein 2)
- AKNA (AT-hook transcription factor)
- B4GALT2 (beta-1,4-galactosyltransferase 2)
- NME3 (NME/NM23 nucleoside diphosphate kinase 3)
- SCARA3 (scavenger receptor class A member 3)
- BID (BH3 interacting domain death agonist)
- NUCB2 (nucleobindin 2)
- EIF4A1 (eukaryotic translation initiation factor 4A1)
- AK2 (adenylate kinase 2)
- GLO1 (glyoxalase I)
- NFKBIE (NFKB inhibitor epsilon)
- HMGA1 (high mobility group AT-hook 1)
- ATP6V0D1 (ATPase H+ transporting V0 subunit d1)
- TLL2 (tolloid like 2)
- LGALS1 (galectin 1)
- RNASEH2C (ribonuclease H2 subunit C)
- MED8 (mediator complex subunit 8)
- NOMO1 (NODAL modulator 1)
- DNAL4 (dynein axonemal light chain 4)
- GABPB1 (GA binding protein transcription factor subunit beta 1)
- UQCRFS1 (ubiquinol-cytochrome c reductase, Rieske iron-sulfur polypeptide 1)
- DYNLRB1 (dynein light chain roadblock-type 1)
- COPS4 (COP9 signalosome subunit 4)
- STK17B (serine/threonine kinase 17b)
- ERG28 (ergosterol biosynthesis 28 homolog)
- PRKCH (protein kinase C eta)
- GATAD2B (GATA zinc finger domain containing 2B)
- PSMB9 (proteasome 20S subunit beta 9)
- SRSF3 (serine and arginine rich splicing factor 3)
- SPCS1 (signal peptidase complex subunit 1)
- CDR2 (cerebellar degeneration related protein 2)
- ZNF165 (zinc finger protein 165)
- TSLIG1 (tRNA splicing ligase complex subunit 1)
- COPZ1 (coat protein complex I subunit zeta 1)
- CLSTN1 (calsyntenin 1)
- UBE2C (ubiquitin conjugating enzyme E2 C)
- PFKFB1 (6-phosphofructo-2-kinase/fructose-2,6-biphosphatase 1)
- ERH (ERH mRNA splicing and mitosis factor)
- U2AF1 (U2 small nuclear RNA auxiliary factor 1)
- BPTF (bromodomain PHD finger transcription factor)

Down-regulated or lower (145):
HS6ST1 MIIP KCTD2 FBXL3 ZNF267 DEAF1 SLC39A8 SEMA4D HSD11B2 ZNF652 KPNB1 POP1 LATS2 ZNF584 UBR3 HSF2 MGAT4B SGSM1 SVBP DHRSX RNF170 SON TFDP2 RNF113A RNASE4
TIGD5 DMD DPH7 ATP2A3 PCGF5 POP5 PFN2 PLEKHF1 MSRB2 MTM1 IFRD1 LTN1 CCNG1 PRR12 GIGYF1 ATG4A TAOK3 SEMA3A RFX7 DSTN DXO WIZ LENG9 PARPBP ZBTB17
ACTBL2 RAD52 SPATA13 TPM4 MED10 ZSCAN26 UBXN2B RPL10 MOSPD1 ZKSCAN4 RNF7 SARDH WDR83 VASN TECPR1 AP2A1 BBS2 ZKSCAN2 MPDU1 ZSCAN20 HNRNPA1 HECW1 ACP6 SIVA1 LAMA2
TMPPE INO80D USP43 BICRAL STARD3 EMC10 FOXO1 YIPF6 TXNL1 RCAN3 RASSF8 PC KDM5B RUVBL2 RCE1 AKTIP SLC71A2 SQSTM1 ADCY6 ZNF516 TM2D3 ABL1 SUMO2 API5 SGK3
GPR180 NFE2L2 ASTE1 URB2 BORA CCT6A NDUFAF5 ATXN3 MICB RASGRP2 UBE2E2 ADGRL1 GK5 BAHCC1 ZNF579 MTRF1 RBMXL1 TNNI3K CCHCR1 MARCHF7 OSBPL7 PUM1 RSAD1 PWP1 SLC35F3
COPRS FANCE EXOSC3 BTF3 SETMAR ACSF2 IGSF8 UNKL RNF6 TNFRSF21 PWWP2A ST3GAL1 RGP1 GPD1 PTK2B METTL14 ZNF611 ULBP1 FRY FKRP

Gene list: (RS)-PPG
